# BA-72-YP01_0.1uM

Organism: Homo sapiens
Source: Harmonizome dataset NIBR DRUG-seq U2OS MoA Box Gene Expression Profiles
Set type: drug perturbation
Association: gene-drug perturbation associations by differential expression of gene following drug perturbation
Measurement: gene expression by RNA-seq

Dose=0.1uM, Methyl 2-[(4-fluorobenzoyl)amino]benzoate, Golgi ARF 1 (ADP-Ribosylation Factor) GTPase activator targeting ARF1 (Novartis, 310557)

Increased expression (15):
- VKORC1 (vitamin K epoxide reductase complex subunit 1)
- PDIA4 (protein disulfide isomerase family A member 4)
- FKBP1A (FKBP prolyl isomerase 1A)
- APRT (adenine phosphoribosyltransferase)
- TAF4B (TATA-box binding protein associated factor 4b)
- SLC12A7 (solute carrier family 12 member 7)
- VAPA (VAMP associated protein A)
- TNF (tumor necrosis factor)
- RPL10A (ribosomal protein L10a)
- FAM13C (family with sequence similarity 13 member C)
- BAAT (bile acid-CoA:amino acid N-acyltransferase)
- MFAP2 (microfibril associated protein 2)
- CD63 (CD63 molecule)
- CCDC24 (coiled-coil domain containing 24)
- TARBP2 (TARBP2 subunit of RISC loading complex)

Decreased expression (41):
- ELAVL1 (ELAV like RNA binding protein 1)
- SRSF1 (serine and arginine rich splicing factor 1)
- NECAP2 (NECAP endocytosis associated 2)
- TOLLIP (toll interacting protein)
- NME1-NME2 (NME1-NME2 readthrough)
- TLN2 (talin 2)
- SESN2 (sestrin 2)
- ACTR8 (actin related protein 8)
- SLC2A8 (solute carrier family 2 member 8)
- RNF41 (ring finger protein 41)
- UBE2D2 (ubiquitin conjugating enzyme E2 D2)
- TIMM8A (translocase of inner mitochondrial membrane 8A)
- MSRB3 (methionine sulfoxide reductase B3)
- TUSC2 (tumor suppressor 2, mitochondrial calcium regulator)
- PROCR (protein C receptor)
- RRP1B (ribosomal RNA processing 1B)
- SNRPD2 (small nuclear ribonucleoprotein D2 polypeptide)
- CSRP1 (cysteine and glycine rich protein 1)
- SLC10A3 (solute carrier family 10 member 3)
- MAGEA1 (MAGE family member A1)
- LOXL2 (lysyl oxidase like 2)
- MGAT5B (alpha-1,6-mannosylglycoprotein 6-beta-N-acetylglucosaminyltransferase B)
- GLG1 (golgi glycoprotein 1)
- AKR7A2 (aldo-keto reductase family 7 member A2)
- FBXL19 (F-box and leucine rich repeat protein 19)
- IRF2BP2 (interferon regulatory factor 2 binding protein 2)
- COPA (coat protein complex I subunit alpha)
- DOHH (deoxyhypusine hydroxylase)
- CISD2 (CDGSH iron sulfur domain 2)
- SNRNP27 (small nuclear ribonucleoprotein U4/U6.U5 subunit 27)
- DTX2 (deltex E3 ubiquitin ligase 2)
- JPT1 (Jupiter microtubule associated homolog 1)
- GMPR2 (guanosine monophosphate reductase 2)
- EPC1 (enhancer of polycomb 1)
- MCM3 (minichromosome maintenance complex component 3)
- CHAC1 (ChaC glutathione specific gamma-glutamylcyclotransferase 1)
- GPT2 (glutamic--pyruvic transaminase 2)
- SEMA3F (semaphorin 3F)
- RPS19BP1 (ribosomal protein S19 binding protein 1)
- CLSPN (claspin)
- SYNJ2BP-COX16 (SYNJ2BP-COX16 readthrough)

Link: https://pubchem.ncbi.nlm.nih.gov/compound/310557
